# CPC014 HCC515 6H-BRD-U43867373-10.0

Organism: Homo sapiens
Source: Enrichr library LINCS L1000 Chem Pert
Set type: genes differentially expressed after treatment with a drug or compound
Resource: https://clue.io/

Up-regulated or higher (31):
AAGAB, ABI2, ADI1, AMDHD2, BAZ2A, CBLL1, CCR1, CDH3, CHD3, COPS8, CUL5, DSP, ELP4, FRS2, FUBP1, FZD2, GLRX, GNA11, GUCY1B2, HNRNPH2, HUS1, ID2, IPPK, ITGA4, KCNF1,
KLK8, LSM14A, MARS1, NPM1, STK10, ZNF10

Down-regulated or lower (40):
- ABCA5 (ATP binding cassette subfamily A member 5)
- ABCA6 (ATP binding cassette subfamily A member 6)
- AFF3 (ALF transcription elongation factor 3)
- AKR1B1 (aldo-keto reductase family 1 member B)
- AKR1C1 (aldo-keto reductase family 1 member C1)
- AQP1 (aquaporin 1 (Colton blood group))
- ARHGAP25 (Rho GTPase activating protein 25)
- ASAP2 (ArfGAP with SH3 domain, ankyrin repeat and PH domain 2)
- ASS1 (argininosuccinate synthase 1)
- BATF (basic leucine zipper ATF-like transcription factor)
- BCL7A (BAF chromatin remodeling complex subunit BCL7A)
- BEX4 (brain expressed X-linked 4)
- C10orf95 (chromosome 10 open reading frame 95)
- CACNA1I (calcium voltage-gated channel subunit alpha1 I)
- CENPS (centromere protein S)
- CHD7 (chromodomain helicase DNA binding protein 7)
- CYP21A2 (cytochrome P450 family 21 subfamily A member 2)
- DAB1 (DAB adaptor protein 1)
- DICER1 (dicer 1, ribonuclease III)
- DTNB (dystrobrevin beta)
- FAM53B (family with sequence similarity 53 member B)
- FPGT (fucose-1-phosphate guanylyltransferase)
- FXYD7 (FXYD domain containing ion transport regulator 7)
- GOLPH3 (golgi phosphoprotein 3)
- HADH (hydroxyacyl-CoA dehydrogenase)
- HLA-DMA (major histocompatibility complex, class II, DM alpha)
- HNRNPAB (heterogeneous nuclear ribonucleoprotein A/B)
- HS6ST1 (heparan sulfate 6-O-sulfotransferase 1)
- ITGB3BP (integrin subunit beta 3 binding protein)
- KIF14 (kinesin family member 14)
- KIF5C (kinesin family member 5C)
- LAMB4 (laminin subunit beta 4)
- LHX1 (LIM homeobox 1)
- MBNL1 (muscleblind like splicing regulator 1)
- NOP14-AS1 (NOP14 antisense RNA 1)
- PHKB (phosphorylase kinase regulatory subunit beta)
- PRRC2C (proline rich coiled-coil 2C)
- SH3BP5 (SH3 domain binding protein 5)
- SLC27A3 (solute carrier family 27 member 3)
- XBP1 (X-box binding protein 1)
